Organism: Homo sapiens
Source: Harmonizome dataset LINCS L1000 CMAP CRISPR Knockout Consensus Signatures
Set type: gene perturbation
Association: gene-gene associations by differential expression of gene A following perturbation of gene B
Measurement: gene expression by L1000 assay

Increased expression (248):
MAP7, GAPDH, DNMT3A, SLC38A1, SLC6A8, MAGEA3, PLEKHM1, CRISP3, CUX1, CLGN, SLC3A1, ISG15, CCN3, ADIRF, XIC, GNA11, RBM34, ARHGEF18, FAM117A, GALNT14, CTSA, RRAGC, RFTN1, BMP2, ZNF423,
ASS1, PPARG, SLC1A1, ELANE, PPFIA1, TFPI2, TPSAB1, QPCT, TRIB3, SCGB2A2, BRD4, ADAR, ESM1, DHRS2, RUBCN, TATDN2, IGF2R, HOXC6, HERC5, RELB, SERPINI1, CD40, GNG11, GPNMB, MMP3,
KLHL21, SLCO3A1, ANGPT2, AMDHD2, PRTN3, PKD2, GAS6, MX1, IPO13, RETREG2, WASF1, TNFRSF17, KLHL24, AKAP12, MAGEA12, CCDC86, MAGEA1, ZSWIM8, DNM1L, S100P, MT1M, INPP5A, UBA1, RAP1GAP2, DEFA4,
CRYM, PFKP, KRT20, CXCL5, TPP1, MYCN, MRPS16, PIEZO1, SPOCK1, ASAP2, TPTE, SLC26A2, BCR, SETD5, MID1, IFIH1, POLR2D, TENT5A, HGS, FAM50A, SLC39A14, AKR1C3, CDKN1A, SPINK1, PILRB,
CLCN7, EGR1, EIF6, ANPEP, CEP350, TAP1, SI, TBX3, MAPKBP1, MICAL2, MMD, TKTL1, PKD1P1, SNCA, TM4SF20, ZNF395, PRAME, DOCK9, MGRN1, UBE2Q1, HTATIP2, SLC25A6, YY1AP1, NPIPA1, CD2AP,
USP36, FZD5, NOP56, HERC2, ITSN2, CAMKK2, ZNF281, MPRIP, ARNT2, NSFL1C, ITPKB, SERPINE2, EXT1, FABP6, ADAMTS1, HOXC10, BRD2, MAP3K11, POLG2, ACE2, NFE2L1, CTPS1, CD44, VPS37B, APOD,
OFD1, DDX39A, RUNX3, NARF, CXADR, GPR143, SLIT1, YTHDF1, BCAP31, MYO1D, MGAM, TPP2, BTG2, SAFB2, CD9, CDC34, NAXD, SCGB1D2, HERC6, NBPF10, CEACAM8, RPS26, ORC1, IL13RA2, PLAAT1,
GOLGA8A, IRAG2, PRKACB, CPT1A, DDIT3, COMP, STK26, PRRC2C, SLC35E2B, SBF1, JAK1, CYFIP2, AP3D1, QPRT, MAGEB2, PPP1R16B, PHIP, CDR2, AKAP8, BCL2L1, LRP5, CRK, PRPF8, TXLNA, SLC7A7,
STX3, AP5Z1, NPDC1, TBC1D16, HMOX1, INSR, EIF3B, XYLT1, CIAO3, CRISP2, CEACAM6, CTNS, MARCHF8, CHAC1, NCK2, INHBA, BICD2, DNAJC6, CTSV, ZNF302, PARP6, NVL, GULP1, CCT3, CHGB,
ZC3HAV1, SMAD7, MINK1, GTF3C2, HIP1R, PGAP6, IRF7, ALDOB, PLA2G4A, DGKZ, ESF1, GREM1, MLXIP, XPC, ATF7IP, SPSB3, TFRC, S100A12, RGS13, WDR45, TXNRD1, PAX5, CNIH4

Decreased expression (250):
LRRC17 A2M CFI RTN1 EIF5A EIF1AY ALDH1A1 ACAT2 PTPRN2 LGALS13 RPS4Y1 C3 TM9SF3 KDM5D SELENOP SOX9 GPX2 FABP7 LYZ PUF60 MUC5AC CASP2 IKBKE CNTN1 GABRP
SERPINA1 CDH1 COL5A2 LY86 ADH1C ADAM28 ARID4A LSM5 WFDC2 RNASE6 CP DEFB1 MYBPC1 C1S NAMPT DDX11 AKR1B10 MB SPARC CRABP1 OLFML3 TMEM176A MARCKSL1 LST1 SELL
GPX3 ITIH2 TFPI PHLDA1 F3 TACSTD2 TNNT1 TSPAN7 TCN1 ACTB CTNNB1 APOC2 SYNGR3 PEG3 POLE2 FMO2 HLA-DQA1 DMD CLEC7A LAPTM5 AIF1 KRT5 RTN2 KRT15 CYP1A2
COMMD10 TPPP3 TMEM45A CHEK2 GIMAP4 STEAP3 NDRG2 PLEKHB1 LPAR6 MXRA8 SELENBP1 PLS3 NRIP3 RARRES1 CEP15 GSTA4 SCGB1A1 FXYD1 TMEM14A NIPSNAP2 SRPX2 MAP2K6 TSPAN31 TMEM176B CFH
ANOS1 CETN2 CDC42EP4 GNAS TNFSF10 PCLAF TSPAN8 CYP2B6 NUTF2 GPR183 NDFIP1 BPIFA1 ALDH3A1 ME2 GLUL TFF3 DMAC2L PADI2 HNMT CES1 PALMD DOK5 CCR5 C1orf54 MS4A6A
FCGBP RELN COL3A1 ELOVL2 NREP CXCL12 ABCA8 CMAHP ID4 CASP1 CD300A CRLF1 TSPAN6 AGT DNASE1L3 ELF3 DCXR MUC5B C5orf15 CLINT1 ANXA1 RNASET2 GPR65 IGFBP1 KCTD12
GASK1B ASPH JAKMIP2 PIGR ERLIN2 HIGD1A HOXA5 CREB3L1 ARL3 ADAM19 GIMAP5 KRT23 EFEMP1 SSR3 DPYSL3 FCGR2B MSMO1 RBBP4 CASP8 CX3CR1 FGF1 CSF1R MDFIC CRIP2 STK38L
ALOX5 ARHGEF6 DHCR7 NUDT21 SNRNP25 ATP10B GLO1 CD53 HBB CH25H SERPINF1 PLAUR AK1 IL2RB SUCLG2 SYBU DCN CDH6 SLC4A4 CYP2A6 C1QA SAA4 HAMP DAZAP2 MTMR11
TGFBI ANXA6 OSTF1 TRAPPC3 NR2F2 NTAQ1 CTSH SERPINB1 SORD PRMT1 HNRNPL PDLIM5 KLF5 CFDP1 CYBB DCPS COPS4 RBKS SLC17A6 PITX1 PLGRKT FCGR2A PCYOX1L FXYD3 GNG3
GSAP HACD3 TMEM231 TCTN2 HEY1 SERPINB3 TNNC1 GTF2I SLC25A37 THYN1 SCD5 KIF5C IDH2 SLA TMEM14B ASH2L PEX2 EFNA5 TMEM100 RGS1 COL5A1 PFN2 BMPR1A CDO1 P2RY14

Gene list: YY1
YY1 transcription factor. YY1 is a ubiquitously distributed transcription factor belonging to the GLI-Kruppel class of zinc finger proteins. The protein is involved in repressing and activating a diverse number of promoters. YY1 may direct histone deacetylases and histone acetyltransferases to a promoter in order to activate or repress the promoter, thus implicating histone modification in the function of YY1. [provided by RefSeq, Jul 2008] (NCBI Entrez Gene Database, 7528)
Link: https://ncbi.nlm.nih.gov/gene/7528
